GPR141 knockdown 96h HT29
Homo sapiens, Enrichr library L1000 Kinase and GPCR Perturbations

Set type: genes differentially expressed after knockdown, knockout, mutation or overexpression of the named gene
Resource: https://clue.io/

Up-regulated or higher (300):
VPS13A POU4F2 C2orf72 KLF5 CACNG5 ADGRB2 IFIT3 LOC100287590 EBI3 TBX19 TAS2R16 EFNA4 LY6E NLRP1 PYHIN1 ABCC3 ABR G3BP1 SCTR CAPN11 SIKE1 TIAM1 RPL9 HCLS1 OAS1
PSAP BRAF CD44 IGHG1 ASH1L DIAPH3 EAPP DNM3 BCAS1 GON4L KLHL4 ABCA2 TVP23B SPN ANKMY1 PLS1 ZNF484 ERC1 SETD4 DNPH1 CDADC1 ACTL6A LOC100131510 GDPD2 LCOR
YIPF6 GIPR ZNF287 GRIN2C PRR14L FBXO4 WWOX LHPP COL4A4 ERCC1 RPL7A TFAP4 DOC2A GOLGA8A REM1 KSR1 HEMK1 TUBB7P PPIP5K1 IKZF1 QPRT ITPR1 CSNK1D PDPK1 H2AC17
GOLGB1 MOAP1 CDKL1 FRK GEMIN7 ZNF225 ZNF155 MTMR12 RBM34 RPS21 SYTL2 SGK2 CLMN PUS7 BCL10 FLJ13224 PTGDR GM2A PRDM2 RAG2 H1-5 ADGRL3 GTF3C5 FERRY3 CCDC81
ALDH1L1 KHNYN PACSIN3 TEX28 RPS3 BMAL1 LAS1L H3C7 MARCHF8 TRAPPC6A ZNF254 LHB ZNF669 HSP90AA1 TMEM63A TEX12 CRYGB CUL1 PUS3 CDK10 SMG6 EIF3M DKFZP434C153 APC2 PRKAA2
PRDM13 HTR6 TXLNG STRN GIMAP4 EPB41L5 GOLGA6A FAM162A THSD4 SCUBE3 FBXO22 CHRNA2 NPFF ZNF675 MTSS2 AK2 TLR8 KIF13A PHF3 ARAP1 CYRIA SLC7A10 ACSBG2 ZSCAN32 NDST1
CACNB4 HUWE1 SP100 XIAP SCAF11 UBE2W TCTN1 C19orf73 KCNQ3 SLC25A5 LTB4R NIPBL STK32B H2BC15 CNGB3 RNASE4 HLA-DOA OSBP CCT8L2 THOC1 PRY SIX5 FAM204A EIF2D IFNA16
ANKFY1 CFAP44 MED28 ZNF518A REEP2 ATG14 BRWD1 GTPBP1 CIITA CEBPG FRMD8 ZKSCAN8 SLC35D1 PTPRJ STYK1 TRMU RNF122 CRYBB2P1 DOCK3 ZNF345 CDX2 MAP3K7 FLJ21369 SCAF4 ZNF460
ARHGAP12 GABRR2 IFI16 DPH5 CNTFR NCOA3 NR6A1 ERICH1 CCT3 LOC257152 RPL13 H2AC13 HLA-DOB CLEC4E CEP250 COL4A3 EEF2KMT TF RAP1GAP PF4 TMEM186 NSD3 TAS2R14 CIRSR SIRT6
SRSF6 LATS1 NPDC1 PRMT2IP DOCK6 LARP1 ZNHIT1 MXD3 RPL18 ZNF224 H1-3 GPR6 LITAF FJX1 NFYC SCN10A FBXO40 USP22 COL7A1 UNC5C POLR3B CYB5B TBX6 STAT2 IL5
H1-0 IFT52 CLBA1 CA8 NOP16 H3C2 ZNF362 TEX13B PDAP1 LINC00652 PTCH2 CALM2 NOP14-AS1 CTIF DRP2 CD4 ABCC9 CACNA1D MRPL18 TYW2 NUP133 CUL7 DDX27 FAM120A TRAF3IP2
BICDL1 SEPHS2 SLC22A14 KIF24 C1orf50 SIGLEC7 ZNRD2 UTRN MT3 ARL14 ZNF480 PPP4C LUZP1 BEGAIN LRP5 SART3 H3C6 TRIM31 CEP290 CLK2 ZNF550 VPS8 ZNF667 ABCD4 BBOF1

Down-regulated or lower (300):
FLT3LG, SKA1, TIA1, SMTN, GRM7, PELP1, TAF11, GARNL3, CHST8, CAMK2G, ATP6V1D, RIMS1, ACTL7B, CNOT2, EGOT, WSB2, KIF1C, GDAP1L1, RGR, ALKBH4, H2BC14, POLR2J, NDFIP1, LBH, HLA-DRB6,
ZNF385D, PTPN21, KRR1, SNU13, SLC5A6, SPRY4, ZMAT5, PPP2R5A, MYD88, MCF2, ATP2C1, FNDC8, DVL3, GRK1, PFKFB4, RECQL4, TEC, PI4KB, ADAM20, SCAMP3, DNMT3L, ESYT1, SOCS6, PHF24, TMOD2,
SLC17A1, FBXO24, ANGPTL3, HNRNPA3, NR1I2, PCDHB11, TBX4, UTF1, TSSK2, ZPBP, RPS12, DNMT3B, PLAGL2, CACNA1G, ZBTB5, TRAIP, SLURP1, HOXC13, SLC22A2, AMZ2, H3-4, OR7A17, MCM7, TROAP, PTTG1IP,
LPAL2, DZANK1, CNTLN, VARS1, GMEB1, MEN1, GALR1, PIP4K2A, CNN2, ANKRD2, GNG12, LOC100506571, UBE2E1, TUBGCP4, IFNA6, LMX1B, POU6F1, TNFRSF10D, RPL23A, TMEM214, TSBP1, CCDC68, IL17RC, TNFRSF9, DIO1,
LIM2, REEP5, RHO, CSNK1A1, RGSL1, STK3, CASR, COL6A2, RPL19, TGFBR1, PPP4R4, DSC3, LSM14A, RFC4, PTPRS, CTDNEP1, KCNAB3, MMP16, CENPB, EFCAB6, CHRNB3, SLC25A4, GRTP1, FAM193A, PCDHA3,
IKBKE, CACNG4, ABCA4, TBX2, OR7E156P, PDE11A, RDX, P2RY1, CHM, DCK, BRF1, GP6, RITA1, MAGEA11, MRPL49, KCNV2, HMGB2, PPP2R2D, BCCIP, ETV2, DCUN1D4, FBXO46, DRD2, ZFR2, NTN3,
RPLP1, ZKSCAN5, VPS33A, TTC31, MAD2L1BP, SCAMP4, BNIP2, MRPS16, EXOSC9, ABCG4, CCHCR1, CA5A, CYTH3, SLC26A1, GGTLC2, OSBPL7, NEU2, CCDC121, MAST2, DCAKD, EPHA5, ZFP37, NOL11, TOR4A, SLC30A5,
MBOAT7, PPFIA2, COG2, NSD1, PHLDA1, GYS2, PTPN9, RTEL1, TMEM47, KCNQ4, AIMP2, FOXL1, HMGN5, ALPI, GLRA1, RPLP0, IQCH, SUZ12, MAP2K4, CEBPB, MTHFR, CRYGC, DARS2, CDC14A, GTF3C2,
SAFB2, CLCN4, ABCB11, SPATS2, KHSRP, SLC12A9, PRF1, PIK3C2B, SPTSSA, KMT2D, SH3TC2, DNAAF8, TBX1, CYREN, YIF1B, SSTR1, DUX1, LOC730227, GLRX3, POGLUT1, OSM, PRRG2, LRRC20, MGMT, NOL10,
SCN7A, NLGN3, MBL1P, UBE2D2, ODF1, LRRC49, HTR7P1, NAA80, ZBTB7A, COBLL1, PLSCR3, SHH, SLC12A4, RPS2P45, HNF4A, NLGN1, CDC37L1, CTNNBL1, NDUFA2, GPR25, TBC1D31, TTPA, ANKS1B, VSX1, HERC4,
SPIN1, NKAIN1, PEX11A, ZFTA, HELZ, TBR1, KPLCE, MEPE, TSSK1B, GALR2, SPRED2, MAP2K3, GNPDA1, SAA3P, NT5M, HTR3A, GFRA2, AGAP2, BFSP2, COL13A1, SLITRK2, FKRP, H2BC11, ST8SIA3, NSD2,
STMN1, IFNA2, CSPG5, ASCC2, TP53AIP1, LGALS14, FRS3, EVX1, BAG4, HAAO, PCSK7, WASF3, RAD51, CENPM, TEX261, SNTB2, PRSS1, TADA3, POPDC2, INTS12, FAAP100, TBC1D10B, MYCN, EDIL3, SH3GL1
